Gene list: A549 ANDARINE 1ΜM 24H
Species: Homo sapiens
Database: Enrichr library Sciplex Drug Perturbation Signatures 2025
Set type: genes differentially expressed after treatment with a drug or compound
Resource: https://jaspar.elixir.no/

Up-regulated or higher (500):
PRDX1, PLEKHA5, ACACA, ZFAND3, PTPRM, HUWE1, RBM10, MARK3, RPS6KC1, CHST11, CDC42SE2, CALCOCO2, ZWILCH, CLPTM1, KTN1, MICU1, MGST1, CUL4B, NCAPG2, FAF2, TNPO3, CNTLN, HSP90AB1, ATG5, ACTG1,
MYO9A, C2CD5, ARHGAP11B, GAPDH, ACTR2, IRF2BP2, NAP1L1, DNA2, SMC1A, MBNL1, FAM219A, SERPINE1, USP24, QSER1, LDLRAD3, ATXN2L, TSEN2, FBL, ZBTB20, CNDP2, SHROOM3, IGFBP4, MAZ, RIC8B, RCC1,
CRTAP, SPRED2, RAB6A, KATNIP, ENO1, CARMIL1, ACTN4, MTX2, SSH2, YWHAG, LSM4, UGDH, PTOV1, BTBD7, METTL8, CSDE1, BSG, THSD4, TPX2, TOP2A, CYRIB, ACTN1, FANCA, ADGRG6, SYNM,
FIGN, RNASEH1, RAB10, CMC1, RNF216, CEP128, CTSD, PPM1H, CAPZA1, RPL12, TANGO6, TMEM41B, VPS13D, MAP3K9, ITPKC, ASPM, FRYL, XRCC5, NRIP1, HSPH1, RPS20, ORAI2, ZMYND8, PFN1, PRRC2C,
PELP1, DBNL, CCND1, TMPO, WASL, RRBP1, NAE1, ARRB2, NFE2L2, TKT, SLIT3, MYEOV, MRPL45, KRCC1, B4GALT4, UQCRH, CSNK2A2, SLC3A2, BAZ2A, CXADR, KLHDC4, ZMPSTE24, DENND5B, MAN1A2, KDELR1,
CLTC, SNX13, PITPNC1, PTPN11, SEC23IP, MARCHF6, TRIML2, SCAF8, NRCAM, BCAP31, ATP2B1, PTMA, PARPBP, AKR1B10, TRRAP, ZNF106, SRI, DLG1, SNRPB, CCT4, CCNB1IP1, PSMC4, FLNB, PTDSS2, VGLL4,
AHCYL2, TASP1, ILF3, EXOC4, POLR2E, MLEC, NSMCE2, MAP4K3, KDM4C, IRF3, RAD21, BMPR1A, KDM5A, VPS35, CHRNA5, ARL4C, GRB14, RPL32, URB1, CPLX2, BRCA1, TXNRD1, POLA1, IQGAP1, SIK3,
ANXA2, AREG, DPP3, MAP3K4, NDUFS1, CMSS1, FTL, PRKDC, SNRNP70, RYBP, CHD3, DFFA, CASK, TMSB10, AGO2, CLSPN, CWF19L1, LRIF1, RPS29, KNTC1, SRGAP2, CDK5RAP2, ECPAS, CYP20A1, SMC4,
HADHA, CDK8, RNF213, MPG, EPM2AIP1, MAPK14, BCKDHB, MKNK1, MRRF, AKR1C3, DTL, MSL2, EIF5B, MPP3, MEIS2, KRT7, TPI1, PRKCE, CACNA2D1, COX7A2L, MIGA1, RPL19, KIF21A, LRIG1, MEGF9,
MTCL2, PARN, WWTR1, OSGIN1, IGF1R, TRIM37, RNF115, ADAM10, RPL37A, NDFIP1, MBD5, PCDH9, BMPR2, CLTA, DIDO1, YLPM1, AP1M2, SLF2, CDC123, INHBB, MYO19, HSP90AA1, MAPKAP1, HELLS, RSL1D1,
ANKRD27, VPS72, PACSIN2, NBDY, STK24, NEBL, TEAD1, GPS2, EPC1, CNNM2, SMAD3, ARID1A, KIAA1958, MRPS35, ITSN1, MYO5C, CPSF6, AVL9, UBR5, TCF20, PTGR1, AKR1C2, KPNA4, SEMA3A, RBM26,
NAA25, SKA2, ZNF706, NCOA7, HPRT1, LDLR, PPIP5K2, EREG, LIMCH1, MAGOHB, CDIN1, TANC2, EIF4G1, NUCKS1, ALDH1A1, RREB1, DESI2, KRT81, WDR72, HPS5, ATG4B, CNOT1, GRIN2B, SSH1, RNF168,
UTP20, SMIM44, RTN3, LYPLA1, AOPEP, LUZP1, SPTAN1, CEP55, ACBD6, ESCO2, GLE1, IFT54, TLN1, TOP1, FADS2, DDRGK1, MUSK, HMBOX1, KMT2C, COL5A2, SGMS1, PPP2R1A, NKAIN3, SMARCA4, FANCI,
ZNF573, AK1, B4GALT5, CSGALNACT1, BMAL2, ATAD5, ANKRD11, ACLY, GPR135, IER3, BRCA2, ABCC2, NUDCD3, PA2G4, CLIP1, KAT6A, DGKH, SACS, GPC6, NPEPPS, MCPH1, ITGAV, N4BP1, PSMB7, ZNF654,
PNISR, CCNI, NOP58, BLVRB, PARD3, CLU, CAV2, CCNJL, LIN7A, SNX5, MKLN1, PPP6R3, EVI5, MBTD1, STK32B, FBXL2, GLIS3, FARS2, ARHGEF12, SLC35E3, ZNF207, SET, DAD1, AFF1, AMMECR1,
USP14, PRPF40A, GABRB3, UBAP2, SRBD1, FDPS, UBL4A, PTGES3, ATXN7L1, MYH10, BORCS5, PBX1, SLC35B4, TOB1, BCL9L, MAP3K20, MDN1, FAU, NCOA3, PSMD1, ABL1, HIF1A, SOCS5, HSPA4, CUL3,
ARL13B, VPS13B, RUSC2, UGGT2, DHCR24, TBC1D5, DIXDC1, PKP4, ULK1, UHRF2, KRT18, NHP2, CCDC88A, ELF3, NCLN, ARHGAP18, MACROH2A1, SLC35F3, CPNE4, NOP14, H3-3B, RPL30, SOD1, PSMA3, EMP2,
RABGAP1, CCDC66, KRT8, SETD2, REPS1, INTS7, EPDR1, DNM2, HACD3, AHNAK2, TNIP2, RPLP1, TMCC1, GALNT10, UGGT1, LIN52, PIP5K1A, ENOX2, KPNA2, H2AZ1, NUP160, SMAD6, SAMD8, METTL15, RAD51B,
POLR2L, POLK, TLN2, HOMER2, SNX29, POU2F1, COX6C, FLII, MESD, PHB1, SPIDR, COPB1, SCMH1, PIGN, AP4E1, HMGXB4, PRKAR1B, DSPP, SETDB1, WDR62, SH3KBP1, OGG1, ANXA1, PYGB, KRIT1,
SCD, RSPRY1, TSR1, SRSF7, C1GALT1, CSE1L, ADAM17, SYNGAP1, ATP5F1B, ADAR, NONO, GEMIN5, CERT1, ABTB3, PCNX4, ATP6V0A2, IL10RB, NECTIN3, LIMS1, IGF2BP1, CSPP1, NUSAP1, ALDH3A1, MYO1B, DHX33

Down-regulated or lower (500):
ABCC1, ABCC3, ABCC4, ACBD3, ACBD5, ACER3, ACSL3, ADD3, ADNP, AFAP1, AGAP1, AGFG1, AGR2, AHI1, AKAP13, AKR1B1, AKT3, AMBRA1, ANKRD17, ANKRD44, ANTXR1, ANXA4, AP1S3, ARFGEF1, ARFGEF2,
ARHGAP1, ARHGAP12, ARHGAP26, ARHGAP35, ARHGAP5, ARHGEF3, ARID1B, ARIH1, ARL15, ASAP1, ASH1L, ASL, ASXL1, ATE1, ATF7IP, ATOSA, ATP8B1, ATP9A, ATXN10, ATXN3, B4GALT1, BBX, BCAS3, BIRC6, BMPR1B,
BRD4, BTAF1, C2CD3, C5, CA12, CABIN1, CACNA1D, CACNB2, CALU, CAMK1D, CAMK2D, CAPZB, CARD8, CBFA2T2, CCNYL1, CD151, CD44, CDC27, CDC42BPA, CDC73, CDR2, CDS2, CENPF, CENPV, CEP83,
CERS6, CHD9, CKAP4, CLIP2, CMIP, CNKSR3, CNTN1, CNTNAP3B, COG4, COL4A3, COP1, CP, CREB3L2, CSGALNACT2, CST3, CSTPP1, CTCF, CTNNA1, CTPS2, CTSL, CUX1, CYP24A1, DAPK1, DARS1, DCBLD1,
DDX59, DEAF1, DENND1A, DENND4A, DENND4C, DGKD, DIAPH1, DIS3L2, DKK1, DNAAF9, DNAH14, DNAJC11, DNAJC22, DNMBP, DOCK7, DOP1B, DSCAM, DSTN, DUSP4, DYNC1H1, ECE1, ECI1, EGLN1, EGR1, EHBP1,
EIF2AK2, EIF3A, EIF3D, EIF3H, EIF4G3, ELMO1, EML2, EML4, EPB41, EPB41L1, EPS8, ERC2, ETFA, ETNK1, FA2H, FAM107B, FAM120A, FAM168B, FAM177A1, FAM222B, FAM234A, FCGBP, FERMT1, FGB, FGL1,
FHIT, FLVCR1, FMN1, FN1, FNDC3B, FOXP1, FUS, FZR1, GABARAPL1, GABPB1, GATD1, GCLC, GCNT2, GFPT1, GGNBP2, GIGYF2, GMDS, GNE, GNPDA1, GOLGB1, GOLM1, GPBP1, GPCPD1, GPRC5A, GPRIN3,
GRAMD1A, GRAMD1B, GRID1, HACD2, HDGFL3, HEATR5A, HERC1, HERC2, HIBCH, HIP1, HIPK2, HM13, HSPA9, IBTK, IGF2BP2, IGFBP3, IGSF1, IMMP2L, IMMT, INPP4B, IP6K1, IQSEC2, IRS2, ITFG1, ITGA3,
ITPA, JMJD1C, JPT1, JUP, KANK1, KANSL1, KAT6B, KIAA0319, KIAA1671, KIF3B, KIFC3, KLF3, KLF7, KMT2A, KMT5B, KYNU, LAMB1, LARP4B, LGALS3BP, LHFPL2, LMBR1, LPGAT1, LPP, LRMDA, LRP1B,
LRPPRC, LTBP1, LUC7L, MACROD2, MAN1B1, MAP2K4, MAP7, MAPK6, MAST4, MCU, MDM2, MED13L, MEF2A, METTL16, MFSD6, MGLL, MGST3, MINK1, MIPOL1, MISP, MLLT3, MLPH, MON2, MORC4, MORF4L1,
MPRIP, MPZ, MSI2, MTCL1, MTDH, MTUS1, MUC5AC, MUC5B, MYO10, MYO1E, MYO5A, MYO6, NAA10, NASP, NBEA, NBR1, NCOA2, NCOA6, NCOR1, NEDD9, NEO1, NFAT5, NFKB1, NFX1, NGLY1,
NPAS2, NPRL3, NQO1, NR2C2, NRG1, NSD2, NT5DC3, NTMT1, NTN4, NVL, OCIAD1, OGDH, OPHN1, OSBPL3, OSBPL8, P3H2, P4HA1, P4HB, PABPC1, PACS1, PALLD, PAN3, PAPPA, PARVA, PCCA,
PCDHB16, PCED1B, PCMTD1, PCYOX1, PDE3A, PDE4B, PDE4D, PDE8A, PDGFD, PDIA3, PDK3, PDLIM5, PER2, PHF21A, PHGDH, PHLDB2, PHLPP2, PLAUR, PLCB1, PLCB4, PLIN4, PMEPA1, PON2, POTEF, PPIB,
PPM1B, PPP1R9A, PPP2R3C, PRKAA1, PRKCA, PRKCI, PRKCSH, PROC, PROCR, PSD3, PSMF1, PTBP3, PTGES2, PTPN2, PTPRK, PUM2, PXDN, QRICH1, R3HCC1L, R3HDM2, RAB2A, RACK1, RAD23B, RALGAPB, RAP1B,
RAP1GAP2, RASA2, RASEF, RBFOX3, RBM39, RBM6, RHOBTB1, RHPN2, RIOK3, RMND5A, RNASE1, RNF13, RNF145, RNF19A, RPAP2, RPL13A, RPL28, RPL35, RPL35A, RPL8, RPS14, RPS17, RPS9, RPSA, S100A6,
SAMD4A, SARS2, SCN9A, SEC24A, SEL1L3, SEMA4D, SEPTIN10, SEPTIN9, SERINC3, SETX, SF3B1, SFMBT2, SHLD1, SHTN1, SIAH2, SINHCAF, SLC12A2, SLC16A4, SLC20A2, SLC22A3, SLC23A1, SLC25A16, SLC2A13, SLC33A1, SLC35D2,
SLC39A11, SLC9A7, SLTM, SMAD2, SMAP1, SMG6, SMU1, SNX14, SNX4, SNX6, SOAT1, SOS1, SPINT2, SPNS1, SPTBN1, SPTY2D1, ST6GAL2, STAT3, STAT5B, STAT6, STAU1, STIL, STXBP4, SVIL, SYAP1,
SYT1, TACC2, TAF1B, TAOK3, TAX1BP1, TBC1D8, TBX18, TC2N, TCEA1, TCF7L2, TFCP2, TFG, THOC2, THRB, TIMM50, TM4SF1, TM4SF20, TM4SF4, TM9SF3, TMED10, TMED9, TMEM184B, TMEM65, TMOD3, TMTC3,
TNFRSF10B, TNPO1, TNRC6B, TNS4, TOM1L2, TOR1AIP2, TP53I3, TP63, TPM4, TPST1, TRAPPC9, TRIP12, TRPM7, TSPAN14, TTC28, TTC3, TUT4, UBE2H, UBE2R2, UBE3C, UBR3, UNC13B, URI1, USO1, USP22,
USP9X, UTP6, VCAN, VMP1, VPS35L, VPS37A, VPS54, WDR11, WDR44, WIPF2, XIAP, XPNPEP3, YWHAQ, YWHAZ, ZBTB35, ZBTB7A, ZC3HAV1, ZCCHC7, ZFAND6, ZKSCAN1, ZMYM2, ZNF146, ZNF518A, ZNF644, ZNF721
